Organism: Homo sapiens
Source: Enrichr library LINCS L1000 Chem Pert
Set type: genes differentially expressed after treatment with a drug or compound
Resource: https://clue.io/

Up-regulated or higher (49):
ABCA1 ACSBG1 ADH5 AKR1B1 ALDH3A1 AMDHD2 AMT AMZ2 ANKRD12 ARHGEF15 B3GALT1 BATF BCL2L10 BCLAF1 BNC2 BTG3 CASKIN2 CD81 CDHR1 CEP97 CGGBP1 CLN3 CMAS CMKLR1 DDIT4
DSG2 EDEM3 EP300 EPHA3 ERGIC3 ERLIN1 FDFT1 FZD1 HEMK1 HNF4G IL17RC JPT2 NEDD4L POLD4 PTK2B RAC2 RBM15B SH3BP5 SLC35F6 SYNGR3 TCERG1 TMEM258 TSPAN3 VAV3

Down-regulated or lower (17):
HSPA13, PLCB3, DEFB1, HTR3A, PPP2R5D, ATP6V1D, ATXN1, KCNK7, INTS9, ETAA1, CAPN9, BCAR3, CYP2E1, MRPL15, COL4A3, ITPKC, OXCT1

Gene list: CPC004 HT29 6H-nsc 663284-10.0
